Organism: Homo sapiens
Source: CM4AI KOLF21J CRISPRi Gene Perturbation Atlas, Harmonizome

Up-regulated genes (272):
ABCG5, ACRBP, ACTA2, ADAMTSL5, ADGRG7, ADRA2B, AIFM3, AKAP4, ALG10B, ANAPC1, ANO7, APOB, ARFGAP2, ARMC12, ARMCX6, ARSH, ASPG, ATP6V1A, BBLN, BLNK, BSX, BTG4, BTNL3, BTNL9, C1QTNF2,
C2orf66, C5AR2, C7orf25, C9orf43, CA7, CADM2, CALML6, CAPN9, CCDC190, CCDC198, CCDC27, CCNC, CD164L2, CEACAM19, CEP19, CEP295NL, CERCAM, CES4A, CFAP184, CFHR3, CHD5, CLEC4G, CNGB3, COL21A1, CORO1A,
CORO6, CSF1, CSF3R, CSTA, CTBP2, CTXN1, CXCL5, DAW1, DCAF11, DCST1, DIS3L2, DTX1, DUSP15, DYNC1I1, EBF4, EEF2KMT, ENPP6, ENTPD7, EOMES, EPO, ETNK1, EZHIP, F11, F2RL3, F5,
FADS6, FAM167B, FAM3D, FAM90A1, FCF1, FGF17, FGF2, FGFR1OP2, FIBIN, FLAD1, FMO2, FMR1NB, FOXD1, FOXI3, FSD1L, FUS, FZD1, GATA3, GBE1, GDA, GDF10, GDF9, GEMIN5, GHRH, GIP,
GLMN, GNGT2, GPR26, GPR75, GSTT2B, GUCY2C, H2AC13, H3C14, H3C3, HDC, HGD, HIC1, HIGD1C, HLA-G, HNRNPH1, HORMAD2, HOXD3, HSD17B2, HTD2, IBTK, IKZF3, KCNE3, KHK, KLK14, KRT17,
LAMP3, LAMTOR4, LCN2, LIG1, LOC124903372, LRRC56, LRRD1, LRRN4, LRRTM3, LY6G6C, LYZL1, MAML3, MAP3K7CL, MARVELD1, MB, MBD5, MEIS1, MIB2, MPV17L, MRC1, MS4A6A, MTHFS, MUC16, NACA2, NAP1L3,
NBDY, NDST4, NGEF, NHLRC1, NMUR1, NOTUM, NOXA1, NPIPB15, NT5C1B, NWD2, OPRL1, OR10AG1, OR14A2, OR2B6, OR56A3, OR56A4, ORM2, OTUB1, P2RX1, P2RY6, P2RY8, PADI3, PAX6, PCDHB11, PCDHGB1,
PCIF1, PER3, PFKFB1, PGCKA1, PIGH, PMIS2, PNMA8B, POU6F2, PPBP, PPIL6, PPP1R14C, PPP1R3A, PPP1R9A, PROK1, PRRT4, PSMB10, PSORS1C1, PTGER3, PTGS1, PTH, QRSL1, RAG1, RAI2, RDH16, RIMS4,
RNF227, RORA, RPS4X, RTBDN, S100A11, SARAF, SCAF4, SCG2, SCN11A, SCN2B, SEC24B, SGCG, SHD, SIKE1, SIRPB2, SIX1, SLC12A1, SLC19A1, SLC23A2, SLC30A10, SLC36A2, SLC51B, SLC6A6, SLC9A8, SMIM10L2A,
SNRPD1, SPATA32, SPDEF, SPMAP1, SQOR, SRA1, SSTR5, STARD6, STRADB, SULT1E1, SULT2A1, SUSD2, SYCP1, TAT, TCAP, TEX13B, TF, TGM1, TIGD3, TIMELESS, TINCR, TMC2, TMEM176B, TMEM52B, TMEM64,
TMEM98, TMPRSS3, TMTC4, TSTD2, TXLNB, UBE2K, UCP1, UNC13C, UPB1, UPK1A, WDR5B, WEE2, XKRX, ZBED6, ZEB2, ZNF254, ZNF256, ZNF385D, ZNF404, ZNF675, ZNF831, ZNF843

Silenced gene: RXYLT1
